Organism: Homo sapiens
Source: Harmonizome dataset PerturbAtlas Signatures of Differentially Expressed Genes for Gene Perturbations
Set type: gene perturbation
Association: gene-gene perturbation associations by differential expression of gene A following perturbation of gene B
Measurement: gene expression by RNA-seq

Increased expression (100):
DOC2B, H1-0, GDF15, BTF3L4, IFI44L, NGFR, AGR2, PADI3, IL20RB, PGLYRP4, LOXL4, HTRA1, TMPRSS4, ABCG1, SAT1, CALB1, TRIB3, GLUL, TNFSF10, RCAN1, KLF5, NEURL1B, EREG, RGS3, TSC22D3,
IFI27, PCK2, LMO2, OAS1, PDGFA, SERPINB13, KIF21B, ALDH3B2, SERPINB4, ADM2, KNDC1, ARRDC4, MMP1, PSAT1, AREG, PPP2R2B, IER3IP1, ASS1, TLCD2, CCND2, GPT2, WASL, MX2, CYP1A1, IFI6,
TBL1X, XBP1, NUPR1, MXI1, WNT3A, GPNMB, IGFBP3, SLFN5, TIMP3, HERPUD1, CHAC1, HLA-DMB, S100A7A, SLC43A1, MZT1, GCNT3, HID1, SAMD9, PDE9A, TP53I11, OAS2, TNFAIP2, GJB6, PLA2R1, DDIT3,
LIMS2, HSPA5, MLXIPL, LAMP3, AQP3, TOX2, PELI2, SORT1, ESRP1, IL17C, IL1RN, PIGA, ATP9A, ARFGAP3, CORO2A, WARS1, ARTN, PIGR, SH3RF3, OLR1, MGAT5, PADI2, MTHFD2, IFIT1, ABCA12

Decreased expression (100):
PPIF, CSF2, MYH16, IL1R2, SEMA7A, ARL4C, POP1, CCT3, ADAMTS1, SLC5A6, BYSL, TUBB4B, CPA4, IGF2BP3, WNT7A, CCN2, CAD, TOMM34, GEMIN4, SPHK1, RRAD, SPR, CCNA2, FOSB, NOL6,
NKX1-2, ATP5F1B, HSPA8, VCP, IFFO2, PLK1, PSMD3, ELAC2, PGAM5, ODC1, BRICD5, CORO6, HCFC1, MSANTD3, TMEM109, ACTB, GPATCH4, HSPA1A, DOK3, ATAD3B, HSPE1, TMEM97, CIAPIN1, SAFB, FJX1,
ZNF574, AEN, SRRT, SF3B3, PTDSS1, CARD10, ZNF488, ORC1, SCRIB, MLKL, POLR1G, FHOD1, DHX37, OPA3, MCRS1, UQCRFS1, TMEM250, ID3, GRPEL1, DDAH1, RBM19, FEM1A, SRRM2, POLR3K, GRWD1,
CMTM4, AAR2, DDX39A, TRIM16, NDUFAF4, ACIN1, DDX23, VAMP3, TLCD3A, SF3B4, SNRPF, GLA, PSMB5, UPF1, MRM1, AHSA1, FERMT3, KPNA2, MCM5, SNRPD3, HSPB8, TARBP2, CLN8, P2RY2, KTI12

Set: Perturb_14249_KD_CYTOR_SRP353785
KD perturbation targeting CYTOR in Oral cancer cell cell line (Study accession: SRP353785) (PerturbAtlas)
